# BRD-K94012289_OSI-027_SKBR3_3_h_0.04_um

Organism: Homo sapiens
Source: Harmonizome dataset LINCS L1000 CMAP Signatures of Differentially Expressed Genes for Small Molecules
Set type: small molecule perturbation
Association: gene-small molecule associations by differential expression of gene following small molecule perturbation
Measurement: gene expression by L1000 assay

Increased expression (34):
RSAD2, CBR3, VCAN, ARID5B, IFI6, GDF15, MX2, DKK1, ANK3, CLDN4, MARCKS, MX1, GARRE1, CCNG2, IFITM1, DAPK1, CYTH1, GRB7, SPP1, CEMIP, HMGB2, PROS1, CCN2, LGALS1, THBS1,
CDKN1B, TES, IFIT1, SGK1, CITED2, NEDD9, GLS, RGS1, CRIP1

Decreased expression (38):
MATN2, LHFPL6, ID1, COL6A2, COL4A6, FOXF1, SMTN, FRZB, TSPAN8, PI3, SPINK1, TMEM176B, DES, TFF1, PFN2, SERPINA1, RGS5, HOXB2, PGC, ITM2A, ORM1, AKR1B10, FBLN1, AKR1C1, ADO,
MFAP4, PCDH9, CACNA2D2, TLR4, CA2, IL1R2, C3, NES, FOXF2, AKR1C2, 1060P11.3, LRRC17, COL6A1
